Organism: Homo sapiens
Source: Harmonizome dataset LINCS L1000 CMAP Chemical Perturbation Consensus Signatures
Set type: small molecule perturbation
Association: gene-small molecule associations by differential expression of gene following small molecule perturbation
Measurement: gene expression by L1000 assay

Increased expression (214):
BICC1, ODAM, CACNG5, ZFP37, COL1A1, WNT2B, ZNF334, TRPM2, LIMA1, TYMS, SYCP1, LUM, NIT1, SSX1, CETN3, IFT70A, PTGFR, GLRB, SCARA3, LEPR, SEMG2, ITGBL1, CPS1, LAPTM4B, VGLL3,
CCN5, FHOD1, EYA1, NTRK2, PEF1, ARFIP1, SELPLG, ECM2, CYP1B1, ODF1, KRT17, CPLANE1, HLTF, IL21, PTGIS, SIX2, IKZF2, CFH, TFDP3, COL3A1, PPP4R1, SETBP1, TIMP4, USP22, IFT22,
HTR1F, SETX, IL27RA, C1RL, TRAPPC11, RAN, SH2D4A, LOX, TMEM248, HERC3, TPM1, DDX52, PKD1, LOC155060, TLR5, DDB2, MTNR1A, TNFAIP1, NAA11, CEP164, GORASP1, MON1B, DRD1, FYN, ADAM12,
CCT6A, BRD3OS, STATH, DLX6, MAGEA3, WSCD2, RNF32, FCER2, KRTAP1-3, ARAP1, CSN3, PLCB4, TLE2, NEK11, CCNB1, MET, FSTL4, CTDSP1, USP49, RPAP3, TTC33, CCR5, TMEM231, PFN2, PDE1A,
PEX12, MAGEB3, CSN2, PUS7L, GAPDHS, TNC, COL5A1, TENM4, UPK1B, IFT140, METAP1, PRRX1, FZD7, PRR16, MRPS27, KCNH6, MAB21L1, SPACA1, TAS2R10, TBX6, FBLN2, ADARB1, KCNA5, FOXI1, CLU,
TRIM31, ZCCHC24, GSE1, RECK, LTA, MRE11, KLHL1, POTEKP, PKM, RELN, SMCHD1, KDM8, KRTAP4-7, COL1A2, VAMP4, GRM6, MN1, SEMG1, SNAI2, BMERB1, CGA, ZIC1, CD248, PRDM5, ZWINT,
GTF2IRD1, CFAP69, PPP1R8, MMP27, TMEM43, MR1, NXF2, CRB1, ABCA11P, LRRC40, EPPIN, NOL10, AZI2, ANP32B, XYLT2, KCND1, SCRN3, TNS2, MPRIP, ZNF783, FCAR, ZNF157, NF1, MAGEA12, HOXC13,
MXRA5, OR5I1, LPAR2, ZHX3, QSER1, SPDL1, BCKDHB, MS4A5, UBE2Z, ORAI3, GRIK4, ORC2, MED31, ARPC1B, KRIT1, BMPR1A, SPTLC3, RUNX2, EXOSC7, OXCT1, CCDC90B, ZBED5, ACTA2, HLA-DRB6, LSM6,
PHF14, CST8, CRIM1, LRP5L, RAF1, RGL2, COL4A3, VAV1, AFF3, GTF2H5, SLC20A2, ITPR1, PCMT1, KIF2A

Decreased expression (231):
RNASET2, ECHDC2, RAPGEF5, EEF1A1, RPL39, RPL37A, RPIA, NDRG4, MICA, RNF130, GIPC2, FCGRT, SLC18A2, RPL27, PLD1, MOGAT2, ACVR1B, CACNG3, GRAP, RPS21, CAPN9, PTPRS, SLC47A1, SYT1, HIF3A,
NAA16, LAMP5, SERF2, EHD4, IDH2, TGFA, ERC2, HAND2, EDN1, LSR, IL33R, HILPDA, EPN1, GBA3, SCARB1, CCRL2, CYP19A1, DUSP8, RPL28, PLEKHA1, CYP46A1, ADGRA3, P2RX4, RPS15, DPF1,
GUK1, RNF122, HLA-E, DOK3, MOBP, SH3YL1, MEF2A, RNF123, ORC1, ZNF189, SYN1, PRDM1, FOXO3, HAO2, RUNDC3B, FLT1, OAZ2, ADIPOR1, MTRF1, ATF7IP2, CRLF3, ITPKA, TCF15, NR1H2, PGBD5,
KIAA1549L, IL18R1, PADI2, PRG2, SNN, ISOC1, MS4A3, C1orf115, TBC1D17, PSD, NDUFA3, SLC25A3, WBP4, RPL9, SYT5, PTCRA, RNF10, IFI27, USP4, RPL23A, ASRGL1, MARCHF2, NPL, HAGH, CLTB,
FICD, TMEM160, AQP8, RND1, NMRK2, COX6A1, HOXA4, MTERF3, HPS1, AJAP1, ADPGK, MPHOSPH8, HIVEP1, RNF208, ESM1, SPIB, TXK, LILRA2, AIRE, RPSA, IGSF1, BAG3, PLP1, PTPRB, PRDX2,
GPR22, CDKN1C, PAPSS2, SCAND2P, GHSR, COPG1, PCYT2, CCDC9, PPM1D, SLC15A3, AP2S1, BOK, CD200, PRRG4, RMND5A, SIGLEC7, SACK1E, HJURP, GJC1, CA4, ARVCF, ZHX2, BBC3, GPATCH2, IL2RG,
RBBP5, SLC24A3, SHTN1, SCAMP2, DMTN, CDHR2, SLC5A4, GPRC5D, RETN, ABCB9, KLK10, SERPINI1, KCNJ4, KIAA0513, CHODL, FCER1G, CHRNA3, CYP27B1, HPCAL1, RPS24, DOCK4, TOLLIP, ZNF394, HEXA, TSPAN13,
CYB5R2, CLC, SLC7A9, SULT4A1, SEPTIN6, CSF3, TEX10, KCNMB4, NUTF2, CLDN6, KLK12, NAPA, SLC31A1, RIGI, HEY2, MSRA, CNTN2, LDLR, ELAVL4, EVX1, TH, EDA, CRYBB1, TBC1D30, SYK,
MYH15, RAPGEF4, LIMK2, GRPEL1, BPHL, SDF4, CDR2, MOAP1, CUX1, EPX, RIPK1, MAP3K13, CHRNA1, GFOD1, OSTM1, EFNA1, CCNJ, ACTN2, KLK5, TMEM144, GDPD3, DPP8, MAOB, MBOAT7, RNF103,
UGT2A3, RPS27, PDE8A, TUFT1, SLC38A12, RAB4B

Gene list: BRD-K93483334
